# ATP5F1E

Organism: Homo sapiens
Source: CM4AI KOLF21J CRISPRi Gene Perturbation Atlas, Harmonizome

Up-regulated genes (252):
ABCA4, ABCC8, ABI3, ABI3BP, ACHE, ACRBP, ADGRE3, AGA, AKIRIN2, ALAS2, AMH, AQP4, ARGLU1, ARL4C, ARMCX5-GPRASP2, ARX, ASCL2, ASPDH, ATF6B, AURKAIP1, AWAT1, BCAS1, BMP7, BTAF1, C11orf42,
C11orf91, C16orf89, C2orf80, C8orf76, CACNA1S, CACNG3, CAMK2A, CAPN11, CBLIF, CCDC152, CCNI2, CD177, CD7, CDH15, CDK5RAP3, CDKL4, CIART, CLIC2, CLNK, CLTA, CNGA4, CNTN3, COL9A3, COX8C, CRISPLD2,
CTSF, CWC22, CYP7B1, DCAF4L1, DDX43, DEF8, DEFB124, DEFB134, DGCR6, DNAJB4, DUSP29, EBF3, EFCAB5, EFNA4, EGFL8, EOLA1, EPHA5, EPSTI1, EQTN, EVI2B, EXOSC4, F7, FAM153A, FAM186B, FAM81B,
FBXW10B, FGF18, FGF8, FOXC2, FRG2C, FSTL3, FUT1, GATA5, GH2, GLRB, GOLGA6A, GOLGA8H, GOLIM4, GPR161, GPR87, GTF2H4, H4C11, HAAO, HBP1, HEY2, HGFAC, IDH3A, IDO2, IFIT1B, IHO1,
IKBKE, IL10RA, IL17D, IL18, IL23A, INAFM1, INPP5J, INSYN1, IRX3, IRX5, ITGB7, ITIH6, IZUMO1, JPT1, KCNC2, KCNE3, KCNJ10, KDM4C, KIF4B, KLHL22, KLK11, KLK4, KMO, LHX6, LILRB3,
LIPH, LRRC55, LRRC72, LRRC74B, LRRCC1, LRRN4CL, LSM2, LTBP2, LY6L, MAGED4, MAMLD1, MAP6, MARCHF10, MESP1, MFAP5, MFHAS1, MGARP, MLH3, MND1, MOG, MRNIP, MVP, MYH15, MYL5, NDUFAF4,
NIPBL, NOTCH2NLB, NOX3, NPPC, NPSR1, NT5DC4, NUTM2A, OAS2, OR52A5, OR9Q1, ORC3, P2RY11, PCDHB10, PCDHB12, PCDHB4, PCDHGA12, PCDHGA9, PCDHGB7, PLA2G10, PLCZ1, PLEKHA3, PLEKHB1, PNMA8B, POLR3G, POU2AF3,
PRKD3, PRTN3, PTH1R, PVALEF, PXDC1, RAC2, RBP4, REEP1, RGMB, RGS22, RPLP0, RPS6KA4, RSPH14, RUNX3, RWDD4, SCN2A, SCRG1, SEPTIN12, SH2D7, SHOX2, SKIDA1, SLC22A10, SLC22A13, SLC22A4, SLC22A8,
SLC24A4, SLC25A3, SLC5A8, SLC6A12, SLC6A13, SLC9C1, SLFN11, SLITRK1, SLU7, SMIM3, SP100, SPI1, SPN, SPOCD1, SPTBN5, STYXL2, TACR2, TAS2R13, TEX12, TFEB, THSD1, TLDC2, TMED9, TMEM190, TMEM68,
TMPPE, TNFSF9, TNN, TRADD, TTLL9, TUBA4B, TXNDC2, UNC5CL, USF2, VSIR, VWC2L, WARS1, WFDC3, WWC3, XG, ZBED6, ZC3H11A, ZCCHC18, ZFP57, ZKSCAN4, ZNF274, ZNF324B, ZNF385B, ZNF513, ZNF703,
ZNF835, ZNF845
